CPC014 PC3 24H-s1205-10.0
Homo sapiens, Enrichr library LINCS L1000 Chem Pert

Set type: genes differentially expressed after treatment with a drug or compound
Resource: https://clue.io/

Up-regulated or higher (60):
AGER, APOOL, ARHGAP19, ATOSB, BAX, BBIP1, BEX4, C2CD2L, CA3, CBLL1, CCND2, CDK10, CHML, CLCNKB, COX7C, CYP1A2, CYP2W1, DYNC1LI2, ECEL1, EID1, ERBIN, F3, GTF2E1, HNRNPA3, HSPA1L,
HUNK, ID4, IFT81, IGFALS, INTS9, IQGAP1, ITGA2B, ITIH4, KCNA3, KCND3, KDM4A, LMX1B, LOX, NOS2, NPAS2, NPR2, NR4A2, NRSN2, NRTN, OGT, PHC1, PLXNB2, PNLIPRP2, PRDM4, PTMA,
SHTN1, TAF1D, TAF6, TBC1D1, TG, TM4SF1, TM9SF1, WFDC8, ZNF787, ZNHIT3

Down-regulated or lower (160):
ABCA5, ABCA6, ABCD2, ABCF1, ACAT1, ACKR5, ADAM10, ADCY10, AFM, AKR1C1, ALDH7A1, ALPK3, AMACR, AMDHD2, ANGPTL2, AP3S2, APBB2, APC2, AQP1, ARHGAP25, ARID5B, ARIH2, ARL1, ASB1, ASIC2,
ASPH, ATG9A, ATP2B4, ATP6V1D, ATPAF2, ATXN7L1, AUH, AUP1, AURKA, BABAM2, BASP1, BATF, BBS4, BCLAF1, BHLHE40, BICD2, BIN3-IT1, C2CD2, CALU, CAMK1G, CANT1, CAPNS1, CARMIL1, CASP3, CCL18,
CCL5, CCNL1, CCNT2, CCR9, CCT6A, CD59, CD63, CD84, CDC42BPA, CDH15, CDK7, CEP83, CHD9, CHIC2, CHMP6, CIITA, CNOT4, COL9A2, COPB2, COPS7A, COQ8B, CPSF1, CRB1, CREB3L1, CTSD,
CYP27B1, DDX3X, DEGS1, DENR, DEPDC5, DHPS, DHRS2, DIRAS3, DKK3, DMPK, DNAJA3, DOC2B, DSG2, EHMT1, ELF5, EPO, ESS2, ETS2, EXOC3, FAM149B1, FAM162A, FDFT1, FERMT2, FGF20, FGFR2,
FLNB, FMO2, FTCD, GALNT2, GFER, GFI1B, GFPT1, GNA12, GOLGA7, GPATCH2, GPR65, GRIN1, GYG2, HADHA, HAND2, HCN2, HDAC6, HEMK1, HIKESHI, HLA-E, HLTF, HOXD10, HROB, HSPH1, ICAM1,
IFNA2, IGHM, INPP1, IPO9, IQGAP1, KLF9, KLHL21, LYRM1, MAPKAPK2, METRN, MYL9, NGRN, NNT, NUS1P3, PHGDH, PIN1, PRB1, PSMD2, RAB3GAP1, RECK, RHOV, SCP2, SESN1, SH3BP5, SKIC2,
SLC25A14, SMNDC1, SPAG7, STAT3, STAT5B, SYNGR3, SYPL1, TIMP2, TMCO1, ZNF586
